NANOG
Homo sapiens, Harmonizome dataset CM4AI KOLF21J CRISPRi Gene Perturbation Atlas

Nanog homeobox.  (NCBI Entrez Gene Database, 79923)

Set type: gene perturbation
Association: gene-gene perturbation associations by differential expression of gene A following perturbation of gene B
Measurement: gene expression by RNA-seq

Increased expression (474):
MAP2, CAMK1G, CRHR1, TEAD1, SFRP1, VIM, FPR3, DUSP6, PPP4R4, SPARC, FIMP1, FAM221B, SLC2A2, RNASE1, GC, PCDHB12, STRN3, SLCO2B1, FGFBP3, CBLN3, MS4A15, SLC9C2, MAPK11, CADM2, GRIN3A,
STYXL2, CSMD1, LMX1A, REN, TPBG, ZNF467, TNFRSF9, HORMAD1, PCDH7, CACNG1, FOXA2, TDRD6, ADAMTSL5, UMOD, GIMAP5, MFAP5, CIITA, TRPV6, RPE65, PLCH1, ARSI, ARHGAP36, HBA1, UBE2U, CPB1,
MCC, ZPLD1, TEX36, LYZL4, ALLC, C4BPA, PBX1, RTN4RL1, CYP2C19, MT1M, FUT8, GREB1L, SLC7A4, POU3F2, MAEL, C5AR2, MMP13, RAB7B, TTLL8, F2, LGI1, PRKAA2, IL2RB, BMP2, TRIM31,
SPACA1, CYP4A22, STAP1, RNASE6, NPR3, SLIT2, NPC1L1, ARL4C, MAPK10, CD160, FAM90A11, MGAT4D, SPEM1, OR2T8, FMO3, FMO2, PDF, SLC2A3, MYZAP, TMPRSS7, PAPOLB, MIOX, DOK2, NNAT, TBX10,
C6orf141, ST6GALNAC3, CIMAP2, DRC5, SMIM32, KIF1C-AS1, CIMAP1D, TMA7B, SPAAR, H3-7, STPG3, GSTT4, CCDC190, PLAAT2, CFAP65, USP3, DLK2, IL16, GDF7, RAB44, ZNF436, RS1, ZNF99, HDHD3, HLX,
FAM187B, NYAP2, MAP3K7CL, NPAP1, CDH4, USP26, SLC46A3, SPAM1, PCDHA2, CCIN, GPR85, GPR132, PTH, PGA3, S100B, RNF24, SCRT2, OR8D4, CLIP4, GAPDHS, TNFRSF19, NXPE1, DMP1, PTPRB, PLIN5,
ACSM3, BCL9, NXNL1, RBFOX1, LHX5, NUPR1, A3GALT2, MDGA1, SLC38A3, DAB1, PCDHGB5, ADAM18, OLFML3, WNT10B, PRR35, FNDC9, NRP2, TAF7L, SLC6A12, TYR, CCDC27, SLC6A15, CALHM1, C7orf33, MYLK2,
CD27, HMGCS2, CCDC57, UBXN10, RASGRP3, CLRN1, GOLGA8N, GOLGA8O, OR52N2, PLA2G4D, SERPIND1, PTGIR, AUTS2, CFP, PCDH12, DAW1, MAMLD1, GOLGA8H, DND1, WNT4, C2orf15, AGXT2, IFITM5, FEZF1, SMIM22,
SOSTDC1, SMIM23, AQP7, ERMN, ASAP2, KLHL10, RNF212, LYN, TMSB15A, SLC29A2, ADGRL2, CHD7, LCOR, FHOD3, IPO5, TMEFF2, GXYLT1, HES1, NPR1, PKDCC, ENTPD4, ANK2, CCDC148, TRPC4, MGAT4C,
TMEM178A, SEMA6D, PRR14L, DLGAP1, BCAT1, SEL1L, HYDIN, PSAP, NPIPA8, LSAMP, ZIC2, NRXN3, ROBO2, NPRL2, DYRK1A, NTF3, ZNF709, FAT1, APLP2, CHN1, THSD7A, SALL1, SLC3A1, ZNF776, FGFR1,
NQO1, SLC16A9, EMILIN3, TBC1D9, S100A4, FZD3, ATP7A, PHOSPHO2-KLHL23, CCDC13, PCDH18, AGRN, BOD1, MYL11, PNMA3, SOWAHC, MAF, HMGXB4, NFIB, KATNBL1, COA7, PALLD, CCDC92, RCN2, HIGD1C, TM4SF1,
HMGCR, CDH6, IRX1, C2, WWOX, GFRA1, GRAMD1B, PTPRJ, TP53BP1, GINS4, SEPTIN2, ANGPT1, XPA, LIF, SNX31, ARID1A, GRM3, TTC28, DESI2, NR6A1, PCYOX1, H2BC15, NEDD9, PDE10A, CGRRF1,
ZNF664, SLC6A16, BST2, RCAN3, GRINA, TRIM59, NDUFB1, ADARB1, HSBP1, CHODL, CHRNE, RHOH, TENM4, CAMTA1, ZSWIM6, FNDC10, CEP162, SMC3, ZNF428, MEIS3, PCDH15, PSTK, CTNNB1, RIPPLY3, PFDN1,
NETO2, LLGL2, SYAP1, TACR3, ADAM23, LAMP1, HRK, POLR3G, IGFBP2, YAF2, PPP4R2, CYBA, OSTM1, VBP1, FANCI, CENPF, ARID4B, BCAS4, SPAG9, EEIG1, TBL1X, ASRGL1, HSD17B12, SLC7A8, TCFL5,
TRIM73, GFY, SAR1B, CFAP53, PIP4P2, ITGB1BP2, PLEKHA7, PI4KA, ADAP1, HSD11B1, MEIOB, ZEB1, MICAL3, CAPN13, RNASE4, PPEF1, FZD2, COTL1, NCK2, MAGI1, CAB39L, POU3F1, ZNF487, PRIM2, ZNF521,
MCAT, DYRK3, TRNAU1AP, GPC3, FES, TOP6BL, EPS8L1, CELF5, STMN1, HS6ST2, SMC6, PIK3R3, TBK1, TYMS, CBLC, PAM, SLC17A7, ARSB, COL4A6, BASP1, GOLGB1, ANKFN1, MDK, GRIP1, FAM184A,
MTCL1, ZFHX4, SYTL1, PRXL2A, CAMKK1, SOBP, STK33, TAOK1, NAE1, PKP4, QTMAN, TMEM150C, TMTC2, FOXP1, UBE3D, CCNB2, CTNND2, DNAH7, AZIN1, CENPM, SEPTIN10, DYNLT2B, SLC35F3, HINT2, PLEC,
PTPN18, TOR2A, ZC3H18, PRTG, ZNF134, SLC4A10, TSFM, ZNF320, CEP152, KIAA1217, GAB1, GALC, BCL2L2, VAT1L, THG1L, SMC1A, IRX2, NKRF, PRRT2, RNMT, KATNIP, DCAF12, GNAS, ALX1, PTN,
CD99, VPS28, CTNNBIP1, OS9, SDK2, DERA, PCCB, GCH1, CUTA, PDZRN3, TMSB4X, TMLHE, P4HB, HESX1, TPM1, RAB5B, DHRS2, EIF4B, NOL10, ST13, RRP36, SLC13A3, UBE2Q2, ABHD17B

Decreased expression (334):
CPN1, RPS16, RUNDC3B, FOXP2, CASP8, GRID2, CCDC158, C7, PIM2, CRYBB3, CD200R1L, GABRD, TSPAN8, ACSM1, PAX5, HTR7, MS4A13, TLR6, RPS18, VSX2, GJA9, NIPAL2, ARPC5L, IL4I1, TNFRSF25,
MUCL3, DRD3, NAAA, ATP2C2, CD4, MT1E, ARHGAP30, CLPSL1, CRIPTO, TDRD1, CHRNB3, IL34, GPC6, SMIM41, GPR179, PLA2G2C, ADCY2, LPO, TERF1, MRPL27, GREM2, TWIST1, TMPPE, ARL13A, TSR1,
CD200R1, POPDC2, C2orf72, CATSPERZ, GRAPL, KY, SLC7A14, PLCD4, CXCL1, PGM2L1, RPS12, NAALADL1, PDLIM1, PSD, APP, GYPC, SPTLC1, SYNDIG1L, PMAIP1, CBR1, PDSS2, SETD7, NACC1, THY1, SERINC5,
OSBPL10, TAS2R30, RPS5, SND1, ZMAT4, HMGB1, DKC1, RBPMS2, MAML2, FBXO31, NDUFB10, MTHFD1, EEF1A1, DIP2B, KCNQ3, ACO2, PFKP, FOXN3, OBSL1, MTHFD1L, MDN1, RPS26, SYT2, YTHDC1, CACNG5,
ITPR2, PLP1, GAL, RAMP3, KLHL31, DNAH11, MLF1, POU5F1, PIK3R4, HMGN4, IQSEC2, MELTF, HARS1, UNC5A, NPSR1, NOXA1, BRI3BP, ATP6V1G1, PPME1, RAB5C, ANKRD13D, ZCCHC17, TMEM126B, CTDNEP1, YRDC,
YARS1, ADGRB3, HEATR5A, MAPK14, UQCRC2, NR2F6, GSTCD, ALDH1A3, RPL32, CDH3, TTC39B, COMTD1, RIC3, DMAC1, AIG1, CDC42SE1, FABP5, PUS3, CTTN, GDI2, HILPDA, SHMT2, DNMT3B, REEP6, INAFM2,
SCGB3A2, ASNS, TCF7L2, CYP11A1, UCHL1, ARFGEF1, RPL38, SERPINH1, SFPQ, SERPINE1, SERPINE3, ACSL6, TGFB3, RPL22L1, TMEM97, ZNF593, RNF4, ANG, RPS17, PTMA, DFFA, PPP2R1A, CA4, CISD1, TNC,
LRFN5, PLA2R1, TAOK3, RPL39, PLSCR4, NODAL, PSMB5, DSEL, LSM3, MB21D2, TRMT10C, CGNL1, CLDND1, NFKB1, DOCK2, SHISA9, SLC39A1, H2AC6, EIF4E, RPL8, ATF6, L1TD1, DBNDD2, USP19, GCA,
SLC16A10, ERVH48-1, ABHD12, TSPAN33, MTHFD2, KIZ, B4GALT6, PPP6C, RAE1, RAB7A, TMA7, PHB2, PPM1N, NTMT1, AJAP1, CTR9, ABCG2, WIPF3, SCRN1, SPARCL1, PCDHGA1, FKBP4, DDX21, RAN, PSAT1,
PRSS8, CHSY1, STARD7, SLC37A1, FAM219A, XK, C9orf43, VSIG1, ART3, RSPH6A, EFCAB5, IL20RA, PDCD2, ACTB, SEPHS1, RC3H2, NINJ1, SPOCK3, PDGFB, SEC23B, MYO1E, FHIP1A, GLTP, RPL27, SEMA3E,
DEF8, PPP2R5D, MYRIP, NR5A2, MTMR9, RPSA, NUCLEOLIN, NUDT11, USP28, RPS24, FAT3, PGBD5, IMP4, RAB34, PPM1K, VSNL1, PEX5L, DIMT1, ISCU, STC2, CARD10, UBXN4, AVIL, PRDX6, TIGD4,
FAM120A, AEBP1, RPS14, RAB37, RBM44, RBM12, RPS3, MERTK, ATIC, VRK1, POLR2A, TTC39C, TBC1D5, RPS28, TMA16, PTPN14, CPNE7, PLAAT3, DNAH5, EEF1A2, HTR2C, SLC39A8, EXPH5, METAP2, LIN52,
AARS1, GYG1, LDB2, UBA52, AP1M2, RPL39L, GPN3, LRRCC1, UTF1, HK1, TYW3, NTNG1, CEBPZ, SPATS2L, RPS8, NUTF2, MREG, RPS27A, ATG101, ATP5MC1, FANCM, PRELID1, DIDO1, TUBB, TRIM47,
NEFH, PLCB3, ZNF446, SNRPD1, TRPM2, RPL23A, ITM2A, SH3BP5, DPPA4
